Organism: Homo sapiens
Source: KnockTF
Method: differential expression after knockdown or knockout of a transcription factor or cofactor; direction is not given

Most changed genes, in the source's order (500):
JMJD7-PLA2G4B, CYBA, CXCL14, MUC13, HNF4A, MUC12, CEACAM6, C6orf15, CARD11, MUC17, GSTP1, S100A6, SERPINB1, CEACAM5, EPS8L3, DPEP1, KRT23, TLR4, PHGR1, ATP10B, TGFBI, ANXA3, HOXB8, GPRC5A, CDH17,
CDX2, TRIM31, SLC46A3, CDX1, MEP1A, PLBD1, CXCL3, SMPX, LGALS4, TMEM176A, LGALS3, RIPK3, LEFTY1, SLC25A43, EREG, MMP2, C4BPB, THEMIS, ANXA2, KLK10, CD44, TRIM15, CYP2S1, MYEOV, SNTB1,
FOXA3, GALC, NR1I2, LOC730102, MSLN, GDA, KCNN4, ARHGDIB, GJB3, RND3, KRT15, RNASE1, PDX1, ASCL2, GSTM4, TSPAN8, FUNDC1, MYO7B, TNS4, SLFN11, CCL15, COXFA4L3, IGFBP4, WT1, SLCO2B1,
BMP2, CDH11, GAP43, PLAU, GPR15LG, GABRE, FOXA2, GPX2, CYP24A1, HKDC1, SLC14A1, LGR6, WNT11, PRSS3, CELF2, BMP4, FAM3D, IFI27, VSIG2, RUNX1, OLFM4, SKAP1, KLK6, PTGS2, ABCC3,
PYCARD, ME3, CYP27A1, USH1C, NOX1, PHF11, AREG, LINC03040, LOC729966, PLA2R1, ILDR1, PPP1R14D, GALNT5, ERN2, CD55, ACCS, GUCY2C, LINC01559, MUC1, PDK4, SEMA5A, CLRN3, RNASE6, SLC2A10, CTSE,
MYO1A, CAPN8, SMIM24, MDFI, SLC26A3, PRAP1, PIP5K1B, XPNPEP2, NID1, FOXC1, QPCT, LRRC32, GCNT3, SLCO3A1, CES1, RRN3P1, PLIN2, DAB2, RUNX3, LY6G6D, MMP14, MOGAT3, NBL1, ALDOB, TMEM200A,
VSNL1, ZEB2, S100A10, BGN, GIPC2, VIL1, HOXB5, DUOXA2, ARSL, IFI16, SDR16C5, CYP4F12, CYP4F3, GJB4, CLIC5, LAMC2, ARL14, ACSS1, DACT1, CFI, TMEM176B, SLAMF6, CCN2, SLC39A5, SLC38A5,
PRR5L, KLK5, ALDH3A1, IL33, TMSB4X, FUT3, KPNA7, NYNRIN, LGALS9C, TIMP1, FOXQ1, PTPRO, ZNF311, CCL8, KLK1, CD74, FXYD5, AGR3, FOXL1, EDAR, HLA-DQA1, ALDH7A1, CLDN1, HOXB7, PARP6,
TCP11, SATB1, TM4SF1, CYP2B6, IL2RG, IGFBP7, TFF2, ABLIM2, DMBT1, SLC16A5, KRT19, PROM1, SPRY2, SYK, GRM8, SNCAIP, CEACAM1, A1CF, ANO1, F3, RPE65, SLC35D3, TRPA1, FBP1, PSORS1C2,
DEPDC7, CCL2, RIOX1, PLA2G4A, PLEK2, INPP1, COL17A1, SULF2, GRIN2D, GPA33, MST1R, SFN, FABP2, TRAF1, PROX1, CCRL2, EPSTI1, S100P, NAV2, CCL7, GRAMD1B, UCP2, GALNT12, HOXB3, INPP5D,
PI3, SP5, KRT6B, PLOD2, CA9, TRIB2, ANXA2P2, BCL11A, SEC16B, ACY3, ADAM19, EIF3CL, RFLNA, CHI3L2, F13A1, CLDN2, CCL20, DBNDD2, ITPRIPL2, TNFSF10, ART4, HRH1, HOXA9, EMP1, SPAG16,
CTSS, GPR39, PPP1R1B, SDK1, LPAR5, TNFRSF6B, RPL39L, SACK1E, TMEM216, LCK, RBP4, RBMS1, CEMIP, CT45A5, NNT, HUNK, ADPRH, B4GALNT2, GPR132, RIN3, GUCY1A2, XYLT1, CFTR, CA3, PSORS1C1,
ACE, SH3RF2, PLSCR4, TNNI3, EDARADD, TREH, CDHR1, SAA1, JAML, DOK6, PTPRH, EVX1, TPPP3, DHRS9, PAX7, CCND2, HLA-DRA, PCK1, TM4SF20, RARRES2, SGCG, ACVRL1, CNN3, HOXA3, SLC38A11,
KMO, CASP1, CDHR5, S100A16, SPON1, CPA6, TFF3, FBLN5, LOC284578, LCN2, VNN1, TDO2, FMO3, HLA-DRB1, XK, KLK12, ZFP3, LOC643387, ZNF630, CRISP1, BCL2L15, MUC20, KCNE3, HSPA1A, TNFRSF1B,
KRT17, LRRC55, PSMB8, SOX9, PIGR, INAVA, ECM1, KCNH4, RNF183, PRSS33, IL18, PLTP, LAMB3, RGL3, WDFY4, FHL2, GPR35, BACE2, MRAP2, NLRP3, CIITA, LY6G6C, MBNL2, VSTM2L, PIWIL4,
GLYATL3, HOXB4, CBLN2, CRIPTO, CARD16, FAM156B, CNTN5, SAMD9L, TFCP2, B3GNT5, C19orf33, P3H2, EFEMP1, FLJ16779, POU2F2, BHLHE41, HOXA7, HHLA2, OAS1, SPARC, TMPRSS3, IFITM1, ECHDC1, SELPLG, B3GNT8,
HOXC8, KRT6C, SACK1B, GALM, CDH6, OR8B3, LRRC66, SAP25, NT5E, HLA-DRB5, TNF, CDK11B, ASIP, CD70, COL4A1, FCN2, ADGRF4, INSL6, KBTBD13, KIRREL1, OR5B12, MBD3L5, DUOX2, ATF7IP2, FMO2,
ICAM1, CKMT2, IGF2BP2, SLC3A1, PDGFRA, ZNF22, NCCRP1, TINAGL1, MLXIPL, LAMA4, LGALS9, MMP17, SFRP4, MYOM3, TNFSF12-TNFSF13, KRT16, SERPINB7, DOCK11, BHLHE40, NOS3, ACOT4, GAL3ST2, GRIN2B, RPRM, ADGRF1,
CTXN3, ASB9, OMD, GNA15, LOC100190940, MIR663B, TMPRSS4, MUC2, SGPP2, GAGE12I, LRRC43, P2RY13, PAQR9, ZNF423, C20orf202, LOC100126784, GATM, UGT1A8, SOD3, POF1B, ELOA3P, C2, KRT83, IL17RE, AMY2B,
ABCB11, LTB, VIT, WNT5B, HOXB9, CCL28, HNMT, XAF1, HP, FHL1, SLC8A1, IER3, FLRT3, LY6G5C, PARM1, FGF18, GIMAP8, PATE1, THBD, PDLIM3, CFB, DENND2D, IRX6, SLCO1B1, VNN2

Perturbed factor: MAP3K7 (DataSet_03_408)
